Organism: Homo sapiens
Source: Harmonizome dataset LINCS L1000 CMAP Chemical Perturbation Consensus Signatures
Set type: small molecule perturbation
Association: gene-small molecule associations by differential expression of gene following small molecule perturbation
Measurement: gene expression by L1000 assay

Increased expression (182):
TNFAIP2, AGPAT5, EIF1AX, CTNNAL1, SKIC3, ARHGAP29, GLS, STAT1, CNOT7, OAT, PMS1, GRSF1, MAP4K5, METRN, ABCE1, TNFRSF12A, JCAD, SYNJ2, REXO2, UBASH3A, LARS1, GNAQ, BRD7P3, FUBP3, TFPI2,
EPB41L4B, SLC25A37, SRCAP, DDX10, TRIO, MINDY3, RPE, CTBS, SEPTIN10, CA6, MLLT11, YAP1, NEDD4, SLC25A46, SULT1E1, SLC6A4, NOC3L, SLC25A32, HDGFL3, ARF4, INTS13, ACADM, NARS1, MFHAS1, TFDP1,
ZWILCH, UGGT2, PAWR, HIRA, KCNK1, ECHDC1, PUS7, COG5, NAMPT, WWTR1, UBE2K, FJX1, TGFB1I1, KDELR3, ZZZ3, ENOPH1, STK38L, RTN4, CCDC47, IL1A, CREB1, TPM1, SLC35F2, SMAD2, ACTR3,
KLF10, SH3YL1, COL8A2, STAG2, LGALS3, CDK17, PTER, FAS, PPM1B, H1-0, FSTL1, CD300A, NAA15, SPTSSA, TMED7, ANXA3, NXN, GSAP, LNPEP, SRI, PDLIM2, PUM3, NCF2, MRPL3, UTRN,
SLC35E1, PDPK1, RIOK3, KLF3-AS1, PLK2, SENP7, OPN3, ZBED2, TNFSF12, MINPP1, CHM, GNAI1, HS3ST3A1, OTUD4, CDK2AP1, DKK1, CCDC82, ARL5A, AKT3, ZNF22, GNG10, ARF6, ADAM8, GLIPR1, PACSIN3,
ACTR2, ODR4, RYR3, UPK3B, AXL, FGFBP1, HIF1A, DVL1, SMAD4, CAV2, PEX26, DUSP7, PPM1A, DUT, DNAAF2, ATP11B, CEP83, TESK2, BCL2A1, EXOC5, TRMT11, FAM120A, MYO5C, MACIR, CEP68,
ACBD4, MOSPD2, CDC42EP3, MAPKBP1, RAD21, NUBPL, SLC35A3, NECTIN3, FIS1, CEP350, INPP4B, PTGDR2, QPCTL, SLC25A17, CHD1, PICALM, RCBTB1, ELK3, DET1, TCFL5, TCTN1, SNAP23, GNA11, ACTL8, L2HGDH,
PCNP, MST1R, NR3C1, SOS2, UBE2N, DUS4L, FNDC8

Decreased expression (239):
BAZ1B OLFM1 GPI HCFC1 PSMC4 ZNF821 AATF SPAG5 EIF3K MAGED2 BCL9 MYBL2 FKBP4 PSMB3 SUGP1 PSMD4 EIF2B5 MAGEL2 ETFB RBM42 MLEC GPATCH1 ARHGEF4 CDK5R1 CAND2
FANCA NXF2 PLAG1 PODXL2 IL16 PIP4K2B ERAL1 SEC24C CEP131 B4GAT1 ESPL1 TBCB ALDOC NADSYN1 TNNI3 NSF SCAMP3 PLA2G2D DNM1 MAP1A PFDN5 DENND1C DPY19L1 ATP9A TRIM21
SPP1 AQP1 ILRUN PARL HSPB8 TSR2 PRRC2B ZNF528 CARTPT TMPRSS11D ECH1 CYFIP2 SNRNP200 CCDC92 COG4 MKI67 DAXX RALYL ISYNA1 ADRM1 MAP4K1 CCT3 BIRC5 TROAP TRIM28
PPIG PSMB4 KIF5C ATPAF2 LINC00623 NRIP3 RPL14 PEX2 ZNF552 CCL24 GDI2 CLU DCTN3 PRPF6 RHCG LANCL2 INPP5J DCTN5 S100B ZFY MGAT1 EIF4A3 GGNBP2 SPAG7 CEP250
ARID5A FLOT2 NALF2 CENPE SNAP91 RIMS3 CSK PPIP5K1 PCBD1 DYNC1H1 CXXC4 MAP3K12 CDK5RAP2 SMARCD3 MMP15 ZNF816 TTC39A AVPR1A TRANK1 SIRPG TBX2 ACOT7 RAB6B AIP AUP1
TPX2 LMAN2 TXLNA SLC61A1 PPP6R3 CDC25A BAG6 UCP2 KDM1A CWC25 ZDHHC3 PRKY SUPT5H VPS33A CRMP1 APMAP IRGQ TRPM4 SERPINA3 DDAH2 CS UBAP2L GNRHR ZNF212 MAN2B1
NEU1 A2M ESYT1 NONO PRCC SYNM TSC2 ORC1 NDUFB11 RPL35A STMN1 RAB13 SART1 APLNR TUBB3 ECHS1 ATP6V0E2 UTS2 CLSTN1 SCNM1 SFXN1 NCAPH TRPC4AP PDIA4 UNC13B
HAUS5 SLC7A10 TCTN2 POR SEC61A1 NRXN1 USP11 TBC1D13 TIMP2 ARHGDIG CD72 CDK12 RNASE1 PRR13 EEF2 VCP HTATSF1 CLEC11A PAFAH1B3 PAX5 NAB2 STUM EHMT2 B3GALT4 DDX3Y
BLTP2 GRIK2 AGTR1 DDX24 PEF1 PSMB6 RBM14 PCGF2 PROS1 FYCO1 DHX8 GPR17 MED12 TPP1 COXFA4L2 KCTD2 COL3A1 CLEC4M NHERF1 CPSF4 GNAO1 TCL6 CTR9 FOXN2 XRCC1
ABAT PTGDS LIG1 TMEM214 MED1 KMT2B DCTN1 BFSP2 MYOM1 PELP1 SF3B2 SRPRB TUFM CAMK2B

Gene set: BRD-K75192396
